Organism: Homo sapiens
Source: Enrichr library Proteomics Drug Atlas 2023
Set type: proteins whose abundance changes after treatment with a compound
Resource: https://www.nature.com/articles/s41587-022-01539-0

Up-regulated or higher (144):
- NEIL1 (nei like DNA glycosylase 1)
- CCDC150 (coiled-coil domain containing 150)
- EPC2 (enhancer of polycomb 2)
- SCD (stearoyl-CoA desaturase)
- TATDN3 (TatD DNase domain containing 3)
- FBXO45 (F-box protein 45)
- ERVMER34-1 (endogenous retrovirus group MER34 member 1, envelope)
- NDRG2 (NDRG family member 2)
- CCDC66 (coiled-coil domain containing 66)
- PLEKHG6 (pleckstrin homology and RhoGEF domain containing G6)
- AGPAT4 (1-acylglycerol-3-phosphate O-acyltransferase 4)
- SCNN1A (sodium channel epithelial 1 subunit alpha)
- KCTD6 (potassium channel tetramerization domain containing 6)
- NR1D2 (nuclear receptor subfamily 1 group D member 2)
- OCIAD2 (OCIA domain containing 2)
- LATS2 (large tumor suppressor kinase 2)
- TIAM2 (TIAM Rac1 associated GEF 2)
- ATXN7L3 (ataxin 7 like 3)
- ICA1L (islet cell autoantigen 1 like)
- RGL2 (ral guanine nucleotide dissociation stimulator like 2)
- CADPS2 (calcium dependent secretion activator 2)
- CBARP (CACN subunit beta associated regulatory protein)
- FEM1A (fem-1 homolog A)
- LOXL2 (lysyl oxidase like 2)
- LAMTOR2 (late endosomal/lysosomal adaptor, MAPK and MTOR activator 2)
- PLEKHG3 (pleckstrin homology and RhoGEF domain containing G3)
- RBM41 (RNA binding motif protein 41)
- PARPBP (PARP1 binding protein)
- YIPF1 (Yip1 domain family member 1)
- TSPAN15 (tetraspanin 15)
- HKDC1 (hexokinase domain containing 1)
- CYP4F22 (cytochrome P450 family 4 subfamily F member 22)
- F2R (coagulation factor II thrombin receptor)
- PIP5K1A (phosphatidylinositol-4-phosphate 5-kinase type 1 alpha)
- ASB7 (ankyrin repeat and SOCS box containing 7)
- ZNF114 (zinc finger protein 114)
- TNFRSF1A (TNF receptor superfamily member 1A)
- FAR2 (fatty acyl-CoA reductase 2)
- HSPA1L (heat shock protein family A (Hsp70) member 1 like)
- RASSF1 (Ras association domain family member 1)
- CRBN (cereblon)
- TSC22D1 (TSC22 domain family member 1)
- CAPZB (capping actin protein of muscle Z-line subunit beta)
- KDELR1 (KDEL endoplasmic reticulum protein retention receptor 1)
- CBR3 (carbonyl reductase 3)
- PSMG4 (proteasome assembly chaperone 4)
- SYNE1 (spectrin repeat containing nuclear envelope protein 1)
- FLCN (folliculin)
- WHR1 (winged helix repair factor 1)
- SRD5A3 (steroid 5 alpha-reductase 3)
- SLC1A3 (solute carrier family 1 member 3)
- ASNSD1 (asparagine synthetase domain containing 1)
- ATE1 (arginyltransferase 1)
- RNF113A (ring finger protein 113A)
- HDAC4 (histone deacetylase 4)
- OSGEPL1 (O-sialoglycoprotein endopeptidase like 1)
- ZNF669 (zinc finger protein 669)
- RAB40C (RAB40C, member RAS oncogene family)
- IPPK (inositol-pentakisphosphate 2-kinase)
- KCTD2 (potassium channel tetramerization domain containing 2)
- SLC12A5 (solute carrier family 12 member 5)
- SLC12A8 (solute carrier family 12 member 8)
- VAPA (VAMP associated protein A)
- FGFR2 (fibroblast growth factor receptor 2)
- SMIM12 (small integral membrane protein 12)
- HTD2 (hydroxyacyl-thioester dehydratase type 2)
- NFYC (nuclear transcription factor Y subunit gamma)
- SEC22A (SEC22 homolog A, vesicle trafficking protein)
- ARID5B (AT-rich interaction domain 5B)
- IFRD1 (interferon related developmental regulator 1)
- UVRAG (UV radiation resistance associated)
- ETNK2 (ethanolamine kinase 2)
- ZNF92 (zinc finger protein 92)
- CCAR2 (cell cycle and apoptosis regulator 2)
- DUSP5 (dual specificity phosphatase 5)
- EXT1 (exostosin glycosyltransferase 1)
- ELK3 (ETS transcription factor ELK3)
- ZC3H6 (zinc finger CCCH-type containing 6)
- PIGX (phosphatidylinositol glycan anchor biosynthesis class X)
- MOCS2 (molybdenum cofactor synthesis 2)
- HAUS2 (HAUS augmin like complex subunit 2)
- CTDSPL (CTD small phosphatase like)
- SEC61A2 (SEC61 translocon subunit alpha 2)
- PRAME (PRAME nuclear receptor transcriptional regulator)
- ZNF526 (zinc finger protein 526)
- LIPA (lipase A, lysosomal acid type)
- IFI35 (interferon induced protein 35)
- ELK1 (ETS transcription factor ELK1)
- SELENOF (selenoprotein F)
- RPS19BP1 (ribosomal protein S19 binding protein 1)
- ERN1 (endoplasmic reticulum to nucleus signaling 1)
- MCOLN3 (mucolipin TRP cation channel 3)
- FLII (FLII actin remodeling protein)
- H3-3A (H3.3 histone A)
- PUM2 (pumilio RNA binding family member 2)
- CDC34 (cell division cycle 34, ubiquitin conjugating enzyme)
- TRO (trophinin)
- SHFL (shiftless antiviral inhibitor of ribosomal frameshifting)
- MARCHF6 (membrane associated ring-CH-type finger 6)
- TMEM248 (transmembrane protein 248)
- MOCS1 (molybdenum cofactor synthesis 1)
- CCDC167 (coiled-coil domain containing 167)
- SLC66A2 (solute carrier family 66 member 2)
- TCHP (trichoplein keratin filament binding)
- ADCY6 (adenylate cyclase 6)
- CD58 (CD58 molecule)
- ZNF121 (zinc finger protein 121)
- PSEN1 (presenilin 1)
- MAN1A2 (mannosidase alpha class 1A member 2)
- ZFP37 (ZFP37 zinc finger protein)
- CCSER1 (coiled-coil serine rich protein 1)
- ADGRV1 (adhesion G protein-coupled receptor V1)
- MALRD1 (MAM and LDL receptor class A domain containing 1)
- SUPT4H1 (SPT4 homolog, DSIF elongation factor subunit)
- ZNF544 (zinc finger protein 544)
- ZSWIM7 (zinc finger SWIM-type containing 7)
- ZC3H12C (zinc finger CCCH-type containing 12C)
- E2F7 (E2F transcription factor 7)
- MTPAP (mitochondrial poly(A) polymerase)
- ZBTB33 (zinc finger and BTB domain containing 33)
- LRRK2 (leucine rich repeat kinase 2)
- DPY19L2 (dpy-19 like 2)
- SYK (spleen associated tyrosine kinase)
- EIF5A2 (eukaryotic translation initiation factor 5A2)
- NEK2 (NIMA related kinase 2)
- KLHL23 (kelch like family member 23)
- NUDT6 (nudix hydrolase 6)
- HNRNPC (heterogeneous nuclear ribonucleoprotein C)
- TMEM184C (transmembrane protein 184C)
- HMGN4 (high mobility group nucleosomal binding domain 4)
- BRMS1 (BRMS1 transcriptional repressor and anoikis regulator)
- PROSER1 (proline and serine rich 1)
- ZNF777 (zinc finger protein 777)
- POLH (DNA polymerase eta)
- MCF2L (MCF.2 cell line derived transforming sequence like)
- CLASP1 (cytoplasmic linker associated protein 1)
- CPNE5 (copine 5)
- KAZN (kazrin, periplakin interacting protein)
- ZSCAN25 (zinc finger and SCAN domain containing 25)
- WWC3 (WWC family member 3)
- MDM2 (MDM2 proto-oncogene)
- CAB39L (calcium binding protein 39 like)
- LRRC14 (leucine rich repeat containing 14)
- F5 (coagulation factor V)

Down-regulated or lower (148):
SLC38A12, APOBEC3G, ANKRD16, PML, AZGP1, PALB2, PHLDB3, SGTB, MT1F, CDCA3, ZBTB49, FCHO1, BBS9, MBNL2, WIPI1, NBEAL1, UBE2W, PPP1R11, LAMA3, NCBP2AS2, DYM, DNPH1, SIGMAR1, MADD, SLX4,
REV3L, CCDC112, INSR, ATP5PF, TVP23C, CPEB3, EPB41, ZBED4, ALG13, S100A14, DLG1, DCAF5, IQCE, CRTC3, DBI, B2M, PLEKHN1, ITPRIPL1, ZNF354B, DCLRE1A, ADGRL1, FAM162A, PPT2, SDCCAG8, EWSR1,
DENND5A, CNST, SELENOM, IGFN1, INO80D, CDA, HEXIM2, FIG4, PAIP2, AKT1S1, SLC11A2, COPRS, RNF170, RNF181, NAT9, AGAP2, CEP57, KDM6B, MROH6, KIZ, INHBA, ARHGAP44, MICAL2, CCDC9, DGKE,
F8A1, SBSN, UHMK1, TJAP1, FKBPL, WTIP, SLC26A6, ZNF362, ARHGAP22, DIP2C, DHRS13, KMT2B, IRAK2, YBEY, CNBP, ETV6, PTRHD1, PTMS, IGBP1, EIF3C, CD82, MAGEA6, STMN2, SET, HDAC11,
CNTRL, BAIAP2, NIPA1, MYBL1, MAP3K3, CKS1B, BORCS6, TMEM160, COL14A1, JPT1, SPHK2, PDE4A, ENKD1, ATOX1, VWA1, HBB, TMEM63A, TMEM200A, TRAPPC6B, BIN1, CLIC6, ING2, ENO1, TIMM10, STMN1,
WNT10B, PARP16, ZNF428, ALDH1A1, RAC3, GUK1, FBXL2, ATP8B1, TTC9C, ARNT2, CCS, FANCM, HSBP1, PTBP1, SFI1, ELP5, RAMAC, SLC39A11, SERPINE1, TRIML2, SPEG, RFX3, LAMC2

Set: Chloro-L-alanine
